# CPC014 MCF7 24H-BRD-U64289953-10.0

Organism: Homo sapiens
Source: Enrichr library LINCS L1000 Chem Pert
Set type: genes differentially expressed after treatment with a drug or compound
Resource: https://clue.io/

Up-regulated or higher (79):
KCNF1, CBFA2T2, TRAP1, AVEN, CCR1, ARFIP2, C6orf62, EXOG, LHX1, CLU, ARID4A, TMED10, FN1, DCLK1, DSG2, KIAA0509, COL4A3, ZNF821, L1CAM, APMAP, APOC1, INE1, IL16, IGFBP1, ALPG,
GMFB, IREB2, CRLF1, NAXD, ZWINT, ITGB5, AAK1, DZIP1, ACVR1, SORBS3, HLA-DRA, MSX1, CTNNA1, DDX23, FRS2, TAF1A, PNP, ETV2, CUL9, ADH5, PLPP3, GHR, CLCN7, DBP, CSGALNACT2,
CDKN2A, ASF1A, CYP2C9, JMJD7, ENSA, NOTCH1, LHCGR, ITPR1, CA5BP1, HTR5A, HNRNPA3, NRG1, HMOX1, RAD50, CEP68, IDH2, EI24, ELP4, KIF15, TMEM230, PPIA, ISYNA1, ATP6V0E1, MIA2, FSHB,
DLGAP4, CHRDL1, COPZ2, CD4

Down-regulated or lower (38):
- ADRB3 (adrenoceptor beta 3)
- AMD1 (adenosylmethionine decarboxylase 1)
- ANK2 (ankyrin 2)
- ANKRD2 (ankyrin repeat domain 2)
- AP2S1 (adaptor related protein complex 2 subunit sigma 1)
- AP3S2 (adaptor related protein complex 3 subunit sigma 2)
- ASPN (asporin)
- ATP6V1D (ATPase H+ transporting V1 subunit D)
- BCKDHB (branched chain keto acid dehydrogenase E1 subunit beta)
- BCL2L10 (BCL2 like 10)
- BLK (BLK proto-oncogene, Src family tyrosine kinase)
- CCDC15 (coiled-coil domain containing 15)
- CCL5 (C-C motif chemokine ligand 5)
- CHRNB3 (cholinergic receptor nicotinic beta 3 subunit)
- CHRNG (cholinergic receptor nicotinic gamma subunit)
- CREBL2 (cAMP responsive element binding protein like 2)
- DAXX (death domain associated protein)
- DENR (density regulated re-initiation and release factor)
- DHX9 (DExH-box helicase 9)
- DNAJA2 (DnaJ heat shock protein family (Hsp40) member A2)
- GABRR2 (gamma-aminobutyric acid type A receptor subunit rho2)
- GNB1L (G protein subunit beta 1 like)
- HEXA (hexosaminidase subunit alpha)
- HIF1A (hypoxia inducible factor 1 subunit alpha)
- HROB (homologous recombination factor with OB-fold)
- MAP1LC3B (microtubule associated protein 1 light chain 3 beta)
- MEST (mesoderm specific transcript)
- MTCL1 (microtubule crosslinking factor 1)
- MYL9 (myosin light chain 9)
- PDE4DIP (phosphodiesterase 4D interacting protein)
- PTMA (prothymosin alpha)
- RPS6 (ribosomal protein S6)
- SHC1 (SHC adaptor protein 1)
- TCERG1 (transcription elongation regulator 1)
- TFDP1 (transcription factor Dp-1)
- TIPARP (TCDD inducible poly(ADP-ribose) polymerase)
- TOP2A (DNA topoisomerase II alpha)
- WIPF2 (WAS/WASL interacting protein family member 2)
